AC-55-XA97_0.01uM
Homo sapiens, Harmonizome dataset NIBR DRUG-seq U2OS MoA Box Gene Expression Profiles

Dose=0.01uM, Brequinar, Dihydroorotate Dehydrogenase (DHODH) Inhibitors targeting DHODH (Novartis, 57030)

Link: https://pubchem.ncbi.nlm.nih.gov/compound/57030
Set type: drug perturbation
Association: gene-drug perturbation associations by differential expression of gene following drug perturbation
Measurement: gene expression by RNA-seq

Increased expression (32):
RPS14, RPLP1, RPS27, UQCR11, RPS29, RPL38, CCT7, ATP5F1E, FAU, RPS21, RPLP2, S100A2, PSMB4, MRPL14, RPS3, RPS27A, SFMBT2, ROMO1, MRPL33, UBL5, RPS13, RPS10, S100A6, RPL37, RPS12,
RPS19, POLR2L, ATP5IF1, ATP5F1A, NDUFA11, RPL27, CNIH2

Decreased expression (16):
ACTN4, MYL6, PKM, TUBB2B, RALY, ATP6V0C, CUEDC1, CDC20, PI4KB, RTL10, MED16, PPP2R1A, ZYX, CLUH, HLA-B, MRPL37
